BRD-K68185022_Ursolic Acid_HCC515_24.0_h_70.07_um
Homo sapiens, Harmonizome dataset LINCS L1000 CMAP Signatures of Differentially Expressed Genes for Small Molecules

Set type: small molecule perturbation
Association: gene-small molecule associations by differential expression of gene following small molecule perturbation
Measurement: gene expression by L1000 assay

Increased expression (47):
1060P11.3, ASS1, ATF3, BTG1, CTSL, CXCL2, CXCL8, CYP1B1, DCLK1, DDIT3, DNAJB9, DUSP6, EDEM1, EIF2AK3, FADS3, FDFT1, GADD45A, GAGE3, GARS1, GCLM, GDF15, GNG11, HMOX1, ICAM1, INSIG1,
LIMCH1, MAFF, MAGEA3, MAGEA6, MAOA, MTSS1, NFIL3, NPC1, PIK3CA, PIR, PTX3, PYCR1, RELB, RUBCNL, SCD, SCN3A, SLC7A11, SQSTM1, TXNRD1, UCHL1, XBP1, ZMIZ1

Decreased expression (5):
- DCXR (dicarbonyl and L-xylulose reductase)
- IGFBP7 (insulin like growth factor binding protein 7)
- MCM6 (minichromosome maintenance complex component 6)
- RBP1 (retinol binding protein 1)
- SORD (sorbitol dehydrogenase)
